DYRK3
Homo sapiens, Enrichr library LINCS L1000 CRISPR KO Consensus Sigs

Set type: genes differentially expressed after knockdown, knockout, mutation or overexpression of the named gene
Resource: https://maayanlab.cloud/sigcom-lincs/#/Download

Up-regulated or higher (248):
ABCB6, ACAT1, ACSL1, ACTL6A, ADAT1, ADGRE5, AK1, ALB, AMIGO2, APOD, APOLD1, AQP9, AREG, ARG1, ARL2, ASXL2, ATP10D, ATP1A2, AZU1, BACH2, BASP1, BAX, BCHE, BEX1, BIRC3,
BPHL, C7, CAB39, CANT1, CARD10, CCL2, CCR1, CD36, CD52, CEBPD, CEBPZ, CEP57, CETN2, CFH, CH25H, CIAO3, CIAPIN1, CKB, CLC, CLGN, COL4A5, COLEC11, COTL1, CPM, CRYBG1,
CSRP2, CSTA, CSTF2T, CX3CR1, CXCL2, DACH1, DEGS1, DLK1, DMAC2L, DNAJC6, DUSP6, DYNC1LI2, DYNLRB1, ECI2, ECT2, EGR1, EGR2, EIF2AK3, ELK3, EMILIN1, ETS2, EXOSC4, F3, FAM107A, FBN2,
FBP1, FCN1, FHOD3, FOSL1, FOXF1, FZD2, G0S2, GADD45A, GADD45B, GALNT7, GAPDH, GGH, GIMAP4, GINS1, GLA, GPSM2, GPX2, GRN, GSDME, GSN, GSTM3, GTF2H3, HAL, HK2, HLA-DQA1,
HMG20B, HOXB2, HOXB6, HSD11B1, HSPA1A, HTRA1, IER3, IFIT5, IGF2R, IGFBP6, IL7R, INA, IRAK1, ITGAM, ITGB7, ITK, JMJD6, KCTD12, KDM3A, KIF3B, KIT, KLHL9, KMT5B, KRAS, KRT18,
L1CAM, LEPR, LGALS3BP, LIMA1, LRRN3, LSM7, LTBP4, MAB21L1, MAD1L1, MAF, MAFF, MATN2, MBNL2, MCL1, MEIS1, MELK, MFAP4, MFSD12, MGLL, MME, MPHOSPH6, MRPS2, MRPS35, MT1E, MT1F,
MT1G, MT1H, MT1HL1, MT1X, MXRA7, NAE1, NAMPT, NCF2, NDRG1, NEFH, NOC3L, NRIP3, NSDHL, NYNRIN, ODC1, PCBD1, PCOLCE2, PDE3B, PFKM, PHF20, PHLDA1, PHLDA2, PHYH, PIM1, PLAT,
PLCB4, PLTP, PMPCA, POLE2, PPIF, PPP2R1B, PSTPIP2, PTGDS, PVALB, PXDN, RAB33A, RAD23B, RELN, REXO2, RGS10, RIN2, ROBO1, RPIA, RPP38, RPS4Y1, RTL8C, RTN1, RTN2, RXYLT1, S100A11,
S100A8, S100A9, SAMSN1, SCAND1, SCG3, SELENOP, SERPINA1, SERPINB1, SERPINB6, SFRP1, SINHCAF, SKP2, SLC12A2, SLC25A13, SLC27A3, SLC2A6, SLC38A1, SLC75A1, SLCO4A1, SOX11, STXBP6, TACC2, TCN1, TF, TLE4,
TM9SF3, TMEM176A, TMEM176B, TNS3, TOM1L1, TOX3, TRAP1, TRIO, TRIP13, TSPAN8, TSPO, TUBA4A, TUBB2A, TUBB4B, TUBB6, TYRP1, UBAC1, UFM1, VTN, WLS, ZNF185, ZNF395, ZNF652

Down-regulated or lower (232):
ABCG2, ACSL5, ACYP2, ADAM10, ADCY9, ADH1B, ADIRF, AHCYL2, ALDH3A2, ANKRD10, ANPEP, AP1S2, AQP3, AQP8, ARFGEF1, ASH2L, ASPA, ASPN, ASS1, ATP1B3, ATP8A1, BCAP29, BGN, BMP2, BMP6,
C3, CA12, CA2, CADM1, CALD1, CASP2, CAST, CAV1, CCN2, CCND1, CCNF, CD1E, CD83, CDH6, CDK2AP2, CEACAM6, CGRRF1, CHI3L2, CHP1, CHPT1, CITED2, CLCA4, CLEC2B, CLIC3, CLK4,
CNOT7, CNPY3, COL10A1, COL11A1, COL1A2, COL5A1, COL5A2, COMP, CPB1, CRABP1, CRIP1, CXADR, CYP1A1, CYP26B1, CYP4B1, DAPK1, DCAF6, DKK1, DNAJA3, DPP8, DUSP5, EIF5A, EMCN, ENPEP, EPHA4,
EPHX1, EPS8, ERBB2, FCGBP, FGFR2, FGFR3, FZD1, FZD6, GCNT3, GFPT2, GIPC2, GNAQ, GOLGA8H, HACD3, HDGFL3, HLA-DOB, HLA-DQB1, HNRNPL, HPRT1, HSD17B6, HSPB8, ID1, ID2, IFITM1, IGFBP2,
IGFBP4, INPP4A, INSR, IQGAP2, ISG15, ITGA4, JPT1, KAZN, KDM6A, KRT19, LAMP5, LMO4, LOX, LYN, MALL, MAPK9, ME2, MEST, MFAP5, MGP, MICAL2, MICB, MMP11, MMP13, MOXD1,
MXRA5, NCK1, NHERF1, NKTR, NLGN4X, NLRP2, NPIPA1, NPRL2, NPY1R, NR2E1, NRCAM, NUSAP1, OIP5, OLFML2B, ORC1, PARM1, PDGFRL, PGC, PHACTR2, PIEZO1, PLAAT3, PLK2, PLPP1, PLXND1, PMP22,
PODXL, POGLUT1, POSTN, PROM1, PRRX1, PSMF1, PTGER4, RAB21, RAB23, RAB25, RANBP9, RAP2B, RARRES1, RBM47, RBMS1, RCN2, RDX, REV1, RFC5, RNASE1, RNPS1, SAT1, SCUBE2, SELENOT, SELENOW,
SERPINF1, SFRP4, SLC10A2, SLC16A1, SLC1A1, SLC1A3, SLC38A2, SMYD3, SPAG7, SPARCL1, SPEN, SPP1, SRSF10, SRSF6, STC2, STX4, SUB1, SULF1, SULT1A1, SULT1A2, TAGLN, TCEA1, TERF1, TFAP2C, TFDP2,
TGFA, TGFBI, THBS2, TLR3, TMEM158, TMEM45A, TMEM47, TMEM87A, TMPRSS11E, TNFAIP2, TNFAIP6, TPBG, TPD52, TPD52L1, TPM2, TPM4, TRAM1, TRIM2, TSPAN7, TSPYL5, TXNDC15, UBR5, USP22, VCAM1, VPS28,
WDR6, WSB1, WT1, XPNPEP1, YBX3, YWHAE, ZNF281
